# BRD-K05520923_-666_HEPG2_6.0_h_10.0_um

Organism: Homo sapiens
Source: Harmonizome dataset LINCS L1000 CMAP Signatures of Differentially Expressed Genes for Small Molecules
Set type: small molecule perturbation
Association: gene-small molecule associations by differential expression of gene following small molecule perturbation
Measurement: gene expression by L1000 assay

Increased expression (49):
1060P11.3, ABCA8, ADA2, ADAM28, AK4, AKR1B10, ALDH2, ALOX5AP, APOD, BAD, CCR1, CDKN1C, CES1, CHGB, CLDN10, CLPX, CPD, DDIT4, EPHX1, GATM, GSTA1, HERPUD1, HLA-DQA1, HMGCR, HMGCS1,
IFITM1, IGFBP5, KYNU, MYO10, N4BP2L2, NUPR1, OPN3, PCK2, PDGFD, PDZRN3, PEG3, PLAAT4, PLAGL1, RAB40B, RNF167, SCGB1D2, SCGB2A2, SELENOP, SNHG32, SRD5A1, ST6GAL1, STAR, STX1A, UGT2B28

Decreased expression (44):
- ABCC4 (ATP binding cassette subfamily C member 4 (PEL blood group))
- ACTN1 (actinin alpha 1)
- AKAP12 (A-kinase anchoring protein 12)
- ANK3 (ankyrin 3)
- ANXA3 (annexin A3)
- BEX3 (brain expressed X-linked 3)
- CAST (calpastatin)
- CAV2 (caveolin 2)
- CCN1 (cellular communication network factor 1)
- CD9 (CD9 molecule)
- COCH (cochlin)
- DLC1 (DLC1 Rho GTPase activating protein)
- EIF5A (eukaryotic translation initiation factor 5A)
- EPHA2 (EPH receptor A2)
- FHL1 (four and a half LIM domains 1)
- FHL2 (four and a half LIM domains 2)
- G3BP1 (G3BP stress granule assembly factor 1)
- GATA3 (GATA binding protein 3)
- GSPT2 (G1 to S phase transition 2)
- HSPA8 (heat shock protein family A (Hsp70) member 8)
- ID3 (inhibitor of DNA binding 3)
- IER3 (immediate early response 3)
- IL27RA (interleukin 27 receptor subunit alpha)
- JAG1 (jagged canonical Notch ligand 1)
- KRT13 (keratin 13)
- KRT19 (keratin 19)
- LTBP1 (latent transforming growth factor beta binding protein 1)
- MME (membrane metalloendopeptidase)
- MMP7 (matrix metallopeptidase 7)
- MRPS2 (mitochondrial ribosomal protein S2)
- MYBL1 (MYB proto-oncogene like 1)
- PF4 (platelet factor 4)
- PRKAR2B (protein kinase cAMP-dependent type II regulatory subunit beta)
- RADX (RPA1 related single stranded DNA binding protein, X-linked)
- RHOB (ras homolog family member B)
- RNF128 (ring finger protein 128)
- SAMD4A (sterile alpha motif domain containing 4A)
- SERPINE1 (serpin family E member 1)
- SOX4 (SRY-box transcription factor 4)
- TCEAL9 (transcription elongation factor A like 9)
- THBS1 (thrombospondin 1)
- TIMP1 (TIMP metallopeptidase inhibitor 1)
- TM4SF1 (transmembrane 4 L six family member 1)
- TPM1 (tropomyosin 1)
